Organism: Homo sapiens
Source: Harmonizome dataset NIBR DRUG-seq U2OS MoA Box Gene Expression Profiles
Set type: drug perturbation
Association: gene-drug perturbation associations by differential expression of gene following drug perturbation
Measurement: gene expression by RNA-seq

Increased expression (4):
CCT7, RPS16, PSMC5, AMHR2

Decreased expression (1):
ZNF740

Gene list: CB-12-BV05_1uM
Dose=1uM (Novartis)
